Organism: Homo sapiens
Source: Harmonizome dataset LINCS L1000 CMAP Signatures of Differentially Expressed Genes for Small Molecules
Set type: small molecule perturbation
Association: gene-small molecule associations by differential expression of gene following small molecule perturbation
Measurement: gene expression by L1000 assay

Increased expression (26):
1060P11.3, AKAP12, AKR1C1, AKR1C2, AKR1C3, ATP6V1D, BPTF, CYP1B1, DUSP6, FABP6, GLRX, HK1, IER3, ITGA6, LGR5, LUC7L3, MMP12, PMEPA1, RGS5, RUBCNL, TCF4, TGFBR2, TGM2, TOMM34, UBXN4,
YWHAB

Decreased expression (34):
- NCKAP1L (NCK associated protein 1 like)
- RBP1 (retinol binding protein 1)
- HMGCS1 (3-hydroxy-3-methylglutaryl-CoA synthase 1)
- CD69 (CD69 molecule)
- CRYAB (crystallin alpha B)
- IL1RN (interleukin 1 receptor antagonist)
- SLPI (secretory leukocyte peptidase inhibitor)
- CCL19 (C-C motif chemokine ligand 19)
- BST2 (bone marrow stromal cell antigen 2)
- GSTA4 (glutathione S-transferase alpha 4)
- ERBB2 (erb-b2 receptor tyrosine kinase 2)
- PTCH1 (patched 1)
- CORO1A (coronin 1A)
- FUS (FUS DNA/RNA binding protein)
- PDIA3 (protein disulfide isomerase family A member 3)
- DNAJC12 (DnaJ heat shock protein family (Hsp40) member C12)
- SLC2A3 (solute carrier family 2 member 3)
- CCL5 (C-C motif chemokine ligand 5)
- CLU (clusterin)
- CASP7 (caspase 7)
- RAD23B (RAD23 nucleotide excision repair protein B)
- BEX1 (brain expressed X-linked 1)
- LAMP1 (lysosome associated membrane protein 1)
- GPM6B (glycoprotein M6B)
- AK4 (adenylate kinase 4)
- IL1R2 (interleukin 1 receptor type 2)
- BAX (BCL2 associated X, apoptosis regulator)
- PEG3 (paternally expressed 3)
- MB (myoglobin)
- IDH1 (isocitrate dehydrogenase (NADP(+)) 1)
- HP (haptoglobin)
- C2CD5 (C2 calcium dependent domain containing 5)
- HIRA (histone cell cycle regulator)
- OBSL1 (obscurin like cytoskeletal adaptor 1)

Gene list: BRD-K74514084_pazopanib_HEPG2_24_h_3.33_um
